CPC011 PC3 24H-oligomycin c-10.0
Homo sapiens, Enrichr library LINCS L1000 Chem Pert

Set type: genes differentially expressed after treatment with a drug or compound
Resource: https://clue.io/

Up-regulated or higher (60):
ATP11B EPHX2 PSORS1C2 CNTN1 RENBP PREPL ANP32A FBXO9 ATXN2L DNAH9 JUN SNCA ASS1 CRTAP PRB1 CDHR1 DYNC2LI1 FSCN1 ASRGL1 AKR1C2 THAP11 EPOR APEH FMO2 DRD2
HEY1 ERLIN1 C5 GOSR1 CPA4 SLC27A3 ADCY2 OTOF APOE GID8 GDI2 ADH5 FBXO11 BTF3P11 GRID2 PNLIPRP2 C2CD5 DNMT3L CDKL1 CASP10 CAT LOX CDC14A RBM15B EPN2
RPA2 ITGA4 DCAF10 CCL25 ENSA PCDH7 RETREG2 CDH3 RAB11B MAIP1

Down-regulated or lower (23):
- EIF4EBP1 (eukaryotic translation initiation factor 4E binding protein 1)
- LSR (lipolysis stimulated lipoprotein receptor)
- BBS4 (Bardet-Biedl syndrome 4)
- ZNF83 (zinc finger protein 83)
- MAOB (monoamine oxidase B)
- BABAM2 (BRISC and BRCA1 A complex member 2)
- CACNA1I (calcium voltage-gated channel subunit alpha1 I)
- ACTB (actin beta)
- PRKAR1B (protein kinase cAMP-dependent type I regulatory subunit beta)
- PAFAH1B3 (platelet activating factor acetylhydrolase 1b catalytic subunit 3)
- CES3 (carboxylesterase 3)
- XPNPEP1 (X-prolyl aminopeptidase 1)
- ANKRD34C (ankyrin repeat domain 34C)
- DENND3 (DENN domain containing 3)
- STAT5B (signal transducer and activator of transcription 5B)
- CLDN7 (claudin 7)
- APRT (adenine phosphoribosyltransferase)
- GDPD5 (glycerophosphodiester phosphodiesterase domain containing 5)
- IL16 (interleukin 16)
- AHNAK (AHNAK nucleoprotein)
- DSP (desmoplakin)
- ELK4 (ETS transcription factor ELK4)
- GABRG2 (gamma-aminobutyric acid type A receptor subunit gamma2)
